# 9hr acarbose

Organism: Rattus norvegicus
Source: Enrichr library TG GATES 2020
Set type: genes differentially expressed in rat or human cells and tissues after a compound
Resource: https://toxico.nibiohn.go.jp/english/

Genes (104):
Cyp26a1 Dipk1c Chd7 Poteml2 Pnpla3 Plekha3 Slc12a3 Nsmce3 Tuba4a Dixdc1 Sds Eml2 Acot4 Tmem252 Trappc10 Gadd45g Por Fam149a Acly Slc7a5 Epb41 Lrp5 Aig1 Thrb Mthfr
Cenpn Ly75 Cth Acaca Got1 Gckr Fabp5 Scrn1 Eva1a Degs1 Frg1 Pim3 Anp32a Tkfc Polg2 Bub1 Gadd45a Tnfaip8l1 Nherf1 Trib1 Inhba Slc27a5 Tnfaip8 Azin2 Dcaf6
Slc25a10 CRXOS Arhgap42 Ppargc1b Golm1 Pklr Ythdf2 Elovl6 Sync Siglecf Ackr3 Tmem86a Ppm1l Wtap Ugt2b Ndst1 Lrrn4 Cmc1 Pard3 Trim25 Tmed9 Zfp385a Bcl3 Osbpl11 Gadl1
Slc25a15 Ppm1k C10h5orf15 Kif13a Wee1 Lmo7 Cyp4v3 Plxna4 Acer2 Cyp17a1 St3gal1 Mcrip2 Rasa4 Scd Fam222a Cxcl14 Tsc22d1 Cyp4a3 Arhgef19 Fasn Zfp423 Eci1 Tom1l2 Anxa3 Dnajc12
Evc Eepd1 Csnk2a1 Zfp618
